# CPC008 MCF7 6H-ncgc00241077-01-10.0

Organism: Homo sapiens
Source: Enrichr library LINCS L1000 Chem Pert
Set type: genes differentially expressed after treatment with a drug or compound
Resource: https://clue.io/

Up-regulated or higher (122):
B4GALT7 CEP68 KNG1 KCNA3 KIR3DL1 CASP1 KNL1 TM9SF1 ITGB4 PROM1 IDS ADCY9 MYC EDA2R NPR2 HUS1 PRKCI IFT81 MIIP MTMR7 CFH CNOT8 ACBD3 CYP1A2 AHCYL2
CARMIL1 CNOT3 ASB4 TG ITGA2B LILRB3 PNP AOX1 ADAP2 NTRK3 FRMPD1 CCL5 CTRB2 NRSN2 MAB21L1 ATP6V0C PTPRO MIA2 WFDC8 ABCC3 PPP2R5D AP1M2 DLEC1 ENSA EHMT1
PTMA WSB2 BCKDHB ARMC6 CAPG IFI44L JUN ADSS2 CEP72 MAPKBP1 PTPN22 CD59 BAHCC1 HAVCR1 PTPRJ CHL1 NRTN API5 ECEL1 CDK10 DTNA ID4 TM4SF1 LAMA1 CCDC91
APOA1 FZR1 CELF2 HEXB C11orf71 COPS8 DDX28 PPAN ZNF148 COPS7B OR10J1 PRCP HLF EI24 MELK ASAP3 PTPRC PKP3 AURKA IL22RA1 CAPZA2 XK PGRMC1 ATP2B1 ESR1
NRXN2 HEBP1 HNRNPA3 IER3IP1 EBF2 HSPG2 SLC1A4 DICER1 KCNAB1 COLGALT2 NR4A3 WNT7A FBXL12 CCHCR1 ERBIN CLU ITSN1 B9D2 HLTF CLOCK IL16 DNAI2

Down-regulated or lower (79):
ABLIM1, ACOT7, ACTN2, ADAM23, AMBN, ANGPTL2, AQP4, ARHGAP32, ATF6, ATG12, ATP2C1, AURKB, CASP3, CCNL1, CD84, CFLAR, CHRNG, CHTOP, CISD1, CLCC1, COMT, COPS7A, CREB1, CROCC, CROCCP2,
CTR9, CX3CR1, CYB5B, CYP3A43, DCPS, DDX19A, DDX4, DENR, DIAPH3, DNAJA3, EDNRB, EEF1E1, EGFR, EML3, ESR1, FAM13A, FASN, FGF6, FLOT1, GADD45A, GATA3, GOSR1, HDGFL3, HERC6, HFE,
HGFAC, HIVEP2, HLA-B, JADE2, JMJD6, JPT2, KAT6A, KLHL21, NUP93, NUSAP1, PLSCR3, PRR15L, PSMA7, PYCR1, QTMAN, RAD9A, RFX5, RGS5, RHOV, SNHG20, SPOCK3, ST7, STAT1, STAT5B, TMCO1,
UBR5, WASHC5, ZSCAN5A, ZSWIM1
